Organism: Homo sapiens
Source: Enrichr library LINCS L1000 Chem Pert Consensus Sigs
Set type: genes differentially expressed after treatment with a drug or compound
Resource: https://maayanlab.cloud/sigcom-lincs/#/Download

Up-regulated or higher (245):
ABCC4, ACOX2, ACTG2, ACTN1, AGR2, AOC1, AP1S1, APOC1, AREG, ASPH, ASPN, ATP5ME, ATP5MG, ATP8B1, BAD, BCL2A1, BEX4, BST2, C1QBP, CA2, CAPZA2, CARMIL1, CAST, CCDC6, CCNB1,
CCND2, CD14, CD163, CD52, CDC20, CDCA4, CILP, CITED2, CKB, CLC, CLEC7A, CNIH4, CNN1, COL10A1, COL4A5, COL4A6, CORO1C, CPB1, CPVL, CREB1, CRK, CST3, CTSH, CTSS, CXCL10,
CXCL11, CXCL9, DCBLD2, DDX3Y, DHRS3, DLD, DNAJA3, DOCK4, DPYSL3, DYNLT1, EFEMP1, EIF1AY, EIF3G, EIF3M, ENC1, EPB41L4B, EPHA4, ESD, ESRP1, EXOSC4, FABP4, FASTKD3, FCGBP, FCGR2A, FLNA,
FMO5, FN1, FOXG1, FST, FTH1, FZD5, GAS1, GCHFR, GPC4, GPX3, GTPBP8, HAT1, HAUS3, HBZ, HEY1, HP, HSPA8, ID1, ID3, IDH1, IDO1, IFI30, IFRD2, IGFBP2, IGSF6,
IL6ST, ITGA6, ITGAE, ITPRID2, JCHAIN, KCNH2, KCNN2, KCNS3, KDM5D, KIF14, KYNU, LSM5, LTBP1, LTBP3, LXN, LY96, MAOA, MAP7, MCL1, MCUR1, MEIS2, METTL18, MFHAS1, MICAL2, MLLT3,
MLPH, MOCS2, MOXD1, MREG, MRPL12, MRPL34, MRPS12, MRPS16, MRPS33, MS4A4A, MSR1, MYH10, MYH11, MYLK, NBPF10, NDUFB5, NDUFB7, NETO2, NFU1, NGRN, NR2F2, NRGN, NRN1, NRP1, NSA2,
NT5E, NUAK1, NUP50, NUP58, NVL, OAT, ODC1, OXA1L, PDGFC, PDLIM3, PFKP, PHLDA2, PLAT, PLN, PNMA1, PODXL, POLR2B, POLR2J, POLR3K, POMZP3, PON3, PPARG, PPT1, PRKAR2B, PSAP,
PSMD6, PTER, RAB5IF, RAD23B, RAD51C, RAMP1, RANBP2, RAP1A, RAP2C, RBM47, RCHY1, RGCC, RGS1, RGS17, RHOBTB3, RNASE1, RPL36, RPS4Y1, RPS5, RRS1, RSL24D1, RYR3, SCG5, SCYL2, SELENOW,
SEMA3C, SERPINE2, SFRP1, SFRP4, SLC25A14, SLC25A15, SLC25A6, SLC26A2, SLC37A4, SLC44A4, SLC7A7, SMYD3, SNCA, SNRPG, SOD2, SORBS1, SPP1, SRPX, SRSF1, STUB1, SVIL, SYNJ2BP, TDP2, TFAM, TGFB1,
TGFBR2, TIMP3, TMEM14B, TMEM158, TNC, TNFSF4, TNIK, TOX3, TPRKB, TRAPPC4, TRIM14, TYROBP, UQCR11, UQCRFS1, USP9Y, VANGL1, WFDC2, YME1L1, ZCCHC2, ZDHHC4

Down-regulated or lower (246):
ABHD6, ABLIM1, ACAA2, ACOT7, ADA, ADAMTS5, ADGRL2, ADIRF, AGTR1, AKR1B10, AKR1C2, AKR1C3, AKR7A2, ALCAM, ALDH7A1, ALDOB, AMDHD2, APOLD1, AQP3, ASS1, ATP10D, ATP11B, ATP6V1D, ATP8A1, BANK1,
BBOX1, BCL3, BDH2, BEX1, BHLHE41, BICC1, BLNK, BPGM, CALR, CAPNS1, CASP10, CAVIN3, CCL4, CD38, CD72, CD8A, CD8B, CDH6, CDK14, CES1, CHAC1, CLIC3, CLU, COL14A1, COL9A3,
CORO1A, COXFA4L2, CRABP2, CSRP2, CSTA, CXCL1, CXCL12, CXCL6, CYP1B1, CYP26B1, DDAH1, DDAH2, DDIT4, DEFA5, DEFB1, DKK1, DKK2, DLK1, DOK5, DSG1, DSG3, DYNLRB1, EGFL6, EHD3, EMP1,
EMX2, ENPP2, ENTPD1, EPS8L2, FABP7, FKBP11, FKBP14, FLG, FMOD, FTO, FZD10, FZD2, GAB2, GABRP, GAS6, GATM, GNAS, GPM6B, GPR107, GPX7, GRIA2, GSTA1, GZMB, GZMH, HBB,
HEBP1, HLA-B, HOXC10, HOXC6, HSPA12A, HSPB8, IFI27, IFITM1, IGFBP4, IKZF1, IL32, IL6, INHBB, ITM2C, KLRK1, KRT1, KRT14, KRT15, KRT16, KRT17, KRT23, KRT7, LAMP1, LASP1, LGALS3BP,
LMCD1, LRRN3, LY6D, LYPD3, MAGEA1, MAGED2, MAGEH1, MAMLD1, MAOB, MAPKAPK2, MICAL3, MSLN, MSX1, MT1X, MX1, MXI1, MYH14, NDRG1, NEFM, NEK7, NELL2, NFATC3, NKG7, NMNAT2, NPTX2,
NR3C1, NSG1, NTRK2, OLFML2A, OPN3, ORAI3, P3H2, PCOLCE, PCOLCE2, PDGFRB, PDZK1IP1, PEBP1, PENK, PI3, PIK3C2B, PINK1, PLAC8, PLCB1, PLIN2, PLPP3, PNKP, PNMA2, PNOC, PPM1A, PPP1R3C,
PRF1, PRSS21, PRUNE2, PSAT1, PSMB8, PTGDS, PTH2R, PTN, PUF60, RABEP2, RCAN1, RCBTB2, RCN3, RELB, RHCG, RNASET2, RND3, RRAD, RRAS2, S100A7, SASH1, SCG2, SCGB1D2, SCGB2A2, SELENBP1,
SELENOP, SEMA4A, SERPINA5, SERPINB4, SFN, SGPL1, SLC2A5, SLC4A1, SLC7A1, SLPI, SLURP1, SMARCA1, SMC1A, SNAP25, SNX7, SPATS2L, SPRR2B, SRGN, STAR, STAT6, STC2, STMN2, TACSTD2, TAPBP, TAX1BP1,
TBC1D31, TERF2IP, TGFA, TLK2, TLR4, TM4SF1, TMEM176B, TMEM45A, TMT1A, TNFSF10, TRIM29, TSPAN7, TTC28, UPF3A, VLDLR, WFDC1, WIF1, XYLT1, ZEB2, ZHX2, ZNF395

Set: Prazosin
